# nialamide-3790

Organism: Homo sapiens
Source: Harmonizome dataset CMAP Signatures of Differentially Expressed Genes for Small Molecules
Set type: small molecule perturbation
Association: gene-small molecule associations by differential expression of gene following small molecule perturbation
Measurement: gene expression by microarray

Increased expression (96):
- ABCG1 (ATP binding cassette subfamily G member 1)
- ACACB (acetyl-CoA carboxylase beta)
- ACAP1 (ArfGAP with coiled-coil, ankyrin repeat and PH domains 1)
- AGXT (alanine--glyoxylate aminotransferase)
- AKAP13 (A-kinase anchoring protein 13)
- ALPP (alkaline phosphatase, placental)
- AMH (anti-Mullerian hormone)
- CABP1 (calcium binding protein 1)
- CCDC121 (coiled-coil domain containing 121)
- CD200 (CD200 molecule)
- CD6 (CD6 molecule)
- CD7 (CD7 molecule)
- CD74 (CD74 molecule)
- CFAP70 (cilia and flagella associated protein 70)
- CHODL (chondrolectin)
- CIB2 (calcium and integrin binding family member 2)
- CNR2 (cannabinoid receptor 2)
- COLEC10 (collectin subfamily member 10)
- CYBA (cytochrome b-245 alpha chain)
- CYP2C9 (cytochrome P450 family 2 subfamily C member 9)
- DACH1 (dachshund family transcription factor 1)
- DDR1-DT (DDR1 divergent transcript)
- DGCR5 (DiGeorge syndrome critical region gene 5)
- DIAPH2-AS1 (DIAPH2 antisense RNA 1)
- DMC1 (DNA meiotic recombinase 1)
- DNAAF1 (dynein axonemal assembly factor 1)
- EFR3B (EFR3 homolog B)
- EFS (embryonal Fyn-associated substrate)
- FCGR2A (Fc gamma receptor IIa)
- FGA (fibrinogen alpha chain)
- FLJ20712 (uncharacterized FLJ20712)
- FRMD8 (FERM domain containing 8)
- FRZB (frizzled related protein)
- FZD10 (frizzled class receptor 10)
- G3BP1 (G3BP stress granule assembly factor 1)
- GCNT3 (glucosaminyl (N-acetyl) transferase 3, mucin type)
- GPR85 (G protein-coupled receptor 85)
- GRIA4 (glutamate ionotropic receptor AMPA type subunit 4)
- GRM1 (glutamate metabotropic receptor 1)
- H3C11 (H3 clustered histone 11)
- H3C6 (H3 clustered histone 6)
- HLF (HLF transcription factor, PAR bZIP family member)
- HP (haptoglobin)
- HPS1 (HPS1 biogenesis of lysosomal organelles complex 3 subunit 1)
- HUWE1 (HECT, UBA and WWE domain containing E3 ubiquitin protein ligase 1)
- ID4 (inhibitor of DNA binding 4)
- INA (internexin neuronal intermediate filament protein alpha)
- IQCC (IQ motif containing C)
- ITSN1 (intersectin 1)
- KCNH2 (potassium voltage-gated channel subfamily H member 2)
- KCNN1 (potassium calcium-activated channel subfamily N member 1)
- KLHL18 (kelch like family member 18)
- KLK2 (kallikrein related peptidase 2)
- LPA (lipoprotein(a))
- LRRC31 (leucine rich repeat containing 31)
- LRRC37BP1 (leucine rich repeat containing 37B pseudogene 1)
- LRRN2 (leucine rich repeat neuronal 2)
- MADCAM1 (mucosal vascular addressin cell adhesion molecule 1)
- MBP (myelin basic protein)
- MEGF6 (multiple EGF like domains 6)
- MSI1 (musashi RNA binding protein 1)
- MST1L (macrophage stimulating 1 like (pseudogene))
- MTSS2 (MTSS I-BAR domain containing 2)
- MUC3B (mucin 3B, cell surface associated)
- MYO7B (myosin VIIB)
- NDN (necdin, MAGE family member)
- NFKB2 (nuclear factor kappa B subunit 2)
- NHERF2 (NHERF family PDZ scaffold protein 2)
- NRIP3 (nuclear receptor interacting protein 3)
- OPRPN (opiorphin prepropeptide)
- PARP6 (poly(ADP-ribose) polymerase family member 6)
- PDIA2 (protein disulfide isomerase family A member 2)
- PDLIM3 (PDZ and LIM domain 3)
- PDLIM4 (PDZ and LIM domain 4)
- PGAP3 (post-GPI attachment to proteins phospholipase 3)
- PLCL2 (phospholipase C like 2)
- PRB1 (proline rich protein BstNI subfamily 1)
- PRKAR1B (protein kinase cAMP-dependent type I regulatory subunit beta)
- RAB30 (RAB30, member RAS oncogene family)
- RAPGEF5 (Rap guanine nucleotide exchange factor 5)
- SAA3P (serum amyloid A3, pseudogene)
- SCN2A (sodium voltage-gated channel alpha subunit 2)
- SDHD (succinate dehydrogenase complex subunit D)
- SLC11A1 (solute carrier family 11 member 1)
- SLC46A3 (solute carrier family 46 member 3)
- SPHK2 (sphingosine kinase 2)
- SRSF7 (serine and arginine rich splicing factor 7)
- TBX1 (T-box transcription factor 1)
- THAP9 (THAP domain containing 9)
- TPSAB1 (tryptase alpha/beta 1)
- TSC22D2 (TSC22 domain family member 2)
- TSPOAP1 (TSPO associated protein 1)
- UBE2I (ubiquitin conjugating enzyme E2 I)
- VPS45 (vacuolar protein sorting 45 homolog)
- WNT16 (Wnt family member 16)
- YIF1B (Yip1 interacting factor homolog B, membrane trafficking protein)

Decreased expression (95):
EPN1 COPZ2 GTF2I SLC35F5 FLJ21369 MMP2 PCYT2 CA11 LIPG IQSEC2 PRSS22 FBXO31 ANKH QPCTL PRPH PMCH RBMS3 H3C8 GRTP1 DENND2D PRELID3A MRPL44 SNHG20 TEDC2 TAF15
THRB CPED1 EGFL7 ABHD18 NSUN6 TBC1D30 PTGS2 C1orf56 ZNF254 CDON MEFV EPB41L5 KRT4 RFPL1S LOC257152 LIMS2 SPTBN2 ZNF334 AGO4 CYP2J2 ZNF37BP ZBTB22 PARP16 PADI1 ASB7
HSD17B8 CPNE7 SEMA7A TSNAXIP1 MATN3 ZNF639 ASPHD1 EXOC6B PRKCE XDH POMT2 INO80D CYB5R2 H2BC14 ALPK1 PACS1 HDAC7 EREG CSRNP3 SCIN IRF2BP1 CBS RAB3IL1 GSDMD LAMC3
NME5 RPH3A NPY1R CCNK ST6GALNAC2 RNF122 HNRNPA3P1 ZNF446 ZNF76 ZBTB39 TRAC RNF125 MARK1 ZNF155 CLSTN3 ELOVL4 SLC16A6 DUSP2 REM1 GREB1L
